Organism: Homo sapiens
Source: Enrichr library LINCS L1000 Chem Pert
Set type: genes differentially expressed after treatment with a drug or compound
Resource: https://clue.io/

Up-regulated or higher (99):
DDIT4 ADD3 AP2S1 MYO1F TRIM13 ARHGEF10 TATDN2 ALPK1 TBC1D1 FFAR2 GNL3L ASB4 CMAS ACSL1 CAPZA2 FBLN1 ARID4B HLTF TAF6 CLEC4M FOXRED2 HADH ARSD CNPPD1 PRKAG2
CARD8 CEP83 APOE AHR PKP3 SND1-IT1 GFI1 ASAP3 SLC27A3 NR1H2 NR3C1 CCDC40 CDH3 CNOT4 CFLAR ENTPD4 ATP2B1 GDF10 ELOVL6 CRTC1 TAF4 TCERG1 POLE2 DCAF7 CCHCR1
SLC5A6 CEP135 NEUROG3 RTN3 EIF6 ARL4A ARPC2 HLF CYP3A43 DR1 CASC3 FOXL1 KIF18B LOXL1 FOXC2 TAX1BP1 EPRS1 CYLD NOP14-AS1 UBQLN2 ENC1 HEBP1 CRX LIG3 HRC
NPC1 IKBKB HSPA1L UBR7 DNAH9 CA4 CCDC106 DCAF10 UBE2C NPAS2 CCL18 DGCR6L ELAVL2 NOSIP IL21R ARMC6 C5 DDX31 DST MBNL2 DPT STXBP1 STAC AAMDC

Down-regulated or lower (139):
- ASB1 (ankyrin repeat and SOCS box containing 1)
- EED (embryonic ectoderm development)
- TIMM17B (translocase of inner mitochondrial membrane 17B)
- FUBP1 (far upstream element binding protein 1)
- CRB1 (crumbs cell polarity complex component 1)
- PLEKHH3 (pleckstrin homology, MyTH4 and FERM domain containing H3)
- GABRR2 (gamma-aminobutyric acid type A receptor subunit rho2)
- FLJ42627 (uncharacterized LOC645644)
- CD68 (CD68 molecule)
- WASF3 (WASP family member 3)
- GFI1B (growth factor independent 1B transcriptional repressor)
- CHST7 (carbohydrate sulfotransferase 7)
- DCAKD (dephospho-CoA kinase domain containing)
- C2CD2 (C2 calcium dependent domain containing 2)
- ATP6AP2 (ATPase H+ transporting accessory protein 2)
- NENF (neudesin neurotrophic factor)
- GMIP (GEM interacting protein)
- BAD (BCL2 associated agonist of cell death)
- AKR1C1 (aldo-keto reductase family 1 member C1)
- PAFAH1B3 (platelet activating factor acetylhydrolase 1b catalytic subunit 3)
- TFDP1 (transcription factor Dp-1)
- PGM1 (phosphoglucomutase 1)
- IL1B (interleukin 1 beta)
- CD47 (CD47 molecule)
- ACTB (actin beta)
- TMEM267 (transmembrane protein 267)
- APAF1 (apoptotic peptidase activating factor 1)
- CYP2D6 (cytochrome P450 family 2 subfamily D member 6 (gene/pseudogene))
- MYL9 (myosin light chain 9)
- DYNC1LI2 (dynein cytoplasmic 1 light intermediate chain 2)
- PSME2 (proteasome activator subunit 2)
- LSR (lipolysis stimulated lipoprotein receptor)
- DEGS1 (delta 4-desaturase, sphingolipid 1)
- DLGAP5 (DLG associated protein 5)
- GPRASP3 (G protein-coupled receptor associated sorting protein family member 3)
- NGRN (neugrin, neurite outgrowth associated)
- ASTN1 (astrotactin 1)
- ARHGDIB (Rho GDP dissociation inhibitor beta)
- DIP2A (DIP2 acetate--CoA ligase A)
- FMO2 (flavin containing dimethylaniline monoxygenase 2)
- ELMO1 (engulfment and cell motility 1)
- ATP6V1D (ATPase H+ transporting V1 subunit D)
- EIF5A (eukaryotic translation initiation factor 5A)
- AMH (anti-Mullerian hormone)
- CES3 (carboxylesterase 3)
- ATP8B4 (ATPase phospholipid transporting 8B4 (putative))
- CD86 (CD86 molecule)
- IPO7 (importin 7)
- CDH18 (cadherin 18)
- GK (glycerol kinase)
- COL5A1 (collagen type V alpha 1 chain)
- H2AZ2 (H2A.Z variant histone 2)
- BTN3A1 (butyrophilin subfamily 3 member A1)
- CDKL3 (cyclin dependent kinase like 3)
- GMPR2 (guanosine monophosphate reductase 2)
- BABAM2 (BRISC and BRCA1 A complex member 2)
- AJAP1 (adherens junctions associated protein 1)
- GJB5 (gap junction protein beta 5)
- ASB8 (ankyrin repeat and SOCS box containing 8)
- HROB (homologous recombination factor with OB-fold)
- ALAD (aminolevulinate dehydratase)
- CLPP (caseinolytic mitochondrial matrix peptidase proteolytic subunit)
- ARHGAP33 (Rho GTPase activating protein 33)
- GABRG2 (gamma-aminobutyric acid type A receptor subunit gamma2)
- FRAT1 (FRAT regulator of Wnt signaling pathway 1)
- DAXX (death domain associated protein)
- H2AC8 (H2A clustered histone 8)
- ADAMTS7 (ADAM metallopeptidase with thrombospondin type 1 motif 7)
- CIAPIN1 (cytokine induced apoptosis inhibitor 1)
- TOR1A (torsin family 1 member A)
- POLD4 (DNA polymerase delta 4, accessory subunit)
- H2BC5 (H2B clustered histone 5)
- ACTA1 (actin alpha 1, skeletal muscle)
- ARHGEF40 (Rho guanine nucleotide exchange factor 40)
- SACK1E (scaffolding CK1 anchoring protein E)
- BCAP29 (B cell receptor associated protein 29)
- CR2 (complement C3d receptor 2)
- COMT (catechol-O-methyltransferase)
- CYP1A1 (cytochrome P450 family 1 subfamily A member 1)
- AGRN (agrin)
- GPX7 (glutathione peroxidase 7)
- LRRC41 (leucine rich repeat containing 41)
- FZD2 (frizzled class receptor 2)
- EIF1AX (eukaryotic translation initiation factor 1A X-linked)
- HAX1 (HCLS1 associated protein X-1)
- ESRRA (estrogen related receptor alpha)
- IKBKE (inhibitor of nuclear factor kappa B kinase subunit epsilon)
- ATP5MJ (ATP synthase membrane subunit j)
- ETF1 (eukaryotic translation termination factor 1)
- AMIGO2 (adhesion molecule with Ig like domain 2)
- CIAO3 (cytosolic iron-sulfur assembly component 3)
- ODAD2 (outer dynein arm docking complex subunit 2)
- GLRX (glutaredoxin)
- RPN1 (ribophorin I)
- FOLH1 (folate hydrolase 1)
- HESX1 (HESX homeobox 1)
- DUT (deoxyuridine triphosphatase)
- LAGE3 (L antigen family member 3)
- RAB31 (RAB31, member RAS oncogene family)
- CD84 (CD84 molecule)
- COA1 (cytochrome c oxidase assembly factor 1)
- ARTN (artemin)
- GUCY1A2 (guanylate cyclase 1 soluble subunit alpha 2)
- PTPRC (protein tyrosine phosphatase receptor type C)
- BAHD1 (bromo adjacent homology domain containing 1)
- BMAL1 (basic helix-loop-helix ARNT like 1)
- ADAM5 (ADAM metallopeptidase domain 5 (pseudogene))
- GPATCH3 (G-patch domain containing 3)
- FERMT2 (FERM domain containing kindlin 2)
- ADCY2 (adenylate cyclase 2)
- PTPN21 (protein tyrosine phosphatase non-receptor type 21)
- EGFR (epidermal growth factor receptor)
- ARMC8 (armadillo repeat containing 8)
- OXCT1 (3-oxoacid CoA-transferase 1)
- GNB3 (G protein subunit beta 3)
- CENPA (centromere protein A)
- STAT5B (signal transducer and activator of transcription 5B)
- ERG (ETS transcription factor ERG)
- MIIP (migration and invasion inhibitory protein)
- ADRB3 (adrenoceptor beta 3)
- ZC2HC1C (zinc finger C2HC-type containing 1C)
- ANKRD36BP2 (ankyrin repeat domain 36B pseudogene 2)
- CYTH1 (cytohesin 1)
- GORASP2 (golgi reassembly stacking protein 2)
- PLEKHJ1 (pleckstrin homology domain containing J1)
- ANKRD27 (ankyrin repeat domain 27)
- BLOC1S1 (biogenesis of lysosomal organelles complex 1 subunit 1)
- COL4A6 (collagen type IV alpha 6 chain)
- CLEC7A (C-type lectin domain containing 7A)
- DBN1 (drebrin 1)
- ARSB (arylsulfatase B)
- AMD1 (adenosylmethionine decarboxylase 1)
- CDC16 (cell division cycle 16)
- ADGRE3 (adhesion G protein-coupled receptor E3)
- FRAT2 (FRAT regulator of Wnt signaling pathway 2)
- APPBP2 (amyloid beta precursor protein binding protein 2)
- CASP10 (caspase 10)
- CDKL5 (cyclin dependent kinase like 5)
- CALU (calumenin)

Set: CPC006 A549 24H-bjm-ctd2-9-10.0
